COL8A2
Homo sapiens, CM4AI KOLF21J CRISPRi Gene Perturbation Atlas, Harmonizome

Up-regulated genes (226):
ABCC9 ABLIM3 ACAA2 ACE2 ACHE ACP3 ACRBP ADAD2 ADAMTS15 AHDC1 AKR1C2 AMELX ANKRD34A ANKRD34C AOC1 ARMC12 ARSD ASB18 ASTL ATP13A5 ATP5MGL ATRAID B3GNT9 BARX1 BCL2L13
BHMT BIK BRK1 C10orf67 C11orf42 C19orf33 C1QTNF9 C2orf72 C2orf78 CABYR CACTIN CATIP CCNF CCNP CD164L2 CD8B CEBPA CFAP99 CHAMP1 CHRDL2 CIDEB COL28A1 CPHXL CPLANE2 CRYBG3
CSTL1 CTXND1 CYP26C1 DERPC DES DGAT2L6 DNAI7 DQX1 DRAP1 DUSP29 ECEL1 EGFL8 ELSPBP1 ENSA EPCIP EPHX4 ERI2 ERMN ESPNL ESR1 ETV3L EXOC3L1 EXOC3L2 FABP12 FABP5
FES FNDC1 FSCN1 GABRA3 GAL3ST2 GALR3 GBX1 GJA5 GJA9 GLUL GLYATL1B GPC5 GPR33 GPR83 GRIN3A GRM6 GRP HES2 HMGCLL1 HTR1B IL5RA INSM1 KCNA6 KCNV1 KIF12
KIF4B KLHL35 LAMTOR3 LCT LGALS14 LGALS7B LMO1 LMO2 LPA LRG1 LRRIQ4 LSM7 LTBP2 LYST MAGEL2 MAMLD1 MAP1LC3C MAPK11 MDP1 MEIG1 METTL25 MFN1 MISP MMP9 MROH2A
MT1F MT1M MUCL1 MYL3 MYLK2 MYO1G MYO7A NAALADL1 NANOGNB NAP1L5 NECAB2 NFATC2 NKAIN4 NOAZFP NRN1 NSG2 OR2A12 OR2A5 OSCAR OTX2 P2RY13 PAX3 PBOV1 PCDHA7 PDCD1LG2
PDE1B PDF PDYN PDZD9 PENK PHYHIP PIWIL4 PLCXD3 PLGRKT PMP2 POTEJ POU3F3 POU4F1 PRR20G PRR22 PSMC6 PTPN7 PTPRQ RAB7A RAPSN RGCC RHBDL2 RNF112 RNF227 ROM1
RPS19BP1 RTL6 S1PR5 SAMD10 SCARA5 SCGB1A1 SERPINB8 SFRP1 SGCD SIX1 SIX3 SLC26A9 SLC28A2 SLC7A4 SLCO1C1 SMIM31 SMLR1 SNRPD1 SNX20 SPATA31H1 STYXL2 SYPL1 TAS1R1 TBC1D3L TCAP
TCERG1L TESK1 TEX11 TGM2 THPO THSD8 TIGIT TMEM100 TMEM139 TMEM88 TMPPE TMPRSS13 TMSB4X TNFAIP1 TOPAZ1 TRPM1 TSSK3 TXNIP TYR UMODL1 UQCRH USP40 VSTM1 WBP2NL WFDC1
ZNF556
